Organism: Homo sapiens
Source: Enrichr library LINCS L1000 Chem Pert
Set type: genes differentially expressed after treatment with a drug or compound
Resource: https://clue.io/

Up-regulated or higher (56):
RPL18, SLC3A2, PLXNA1, SLC30A10, SPICE1, POLR3F, PLXDC1, SPPL2B, IL16, SRC, RFPL2, MAP3K11, PPP2R5D, SPINK2, OR1D2, SRGN, RNASEH2A, PLP1, SLC38A6, RPA1, LIMCH1, SLC29A1, RREB1, EDA2R, PLXNB1,
RIMS2, PTPRO, POP5, PGGT1B, ATP2B2, ABCA5, PKLR, PLS3, ABCA6, FMO5, SOX11, PODXL, SQLE, DUSP7, RGS5, KCND3, TNFAIP8, APOE, PLSCR2, LOC220594, SSTR3, CAPZA2, PPP1R14B, NPEPL1, SIKE1,
CCDC177, UBQLN2, SOD2, RFX1, SH3BP5, CCHCR1

Down-regulated or lower (16):
- COL8A1 (collagen type VIII alpha 1 chain)
- DAXX (death domain associated protein)
- UBE3C (ubiquitin protein ligase E3C)
- TFDP1 (transcription factor Dp-1)
- DPYD (dihydropyrimidine dehydrogenase)
- RPN1 (ribophorin I)
- MICALL1 (MICAL like 1)
- HROB (homologous recombination factor with OB-fold)
- OLFML2B (olfactomedin like 2B)
- BBIP1 (BBSome interacting protein 1)
- BAD (BCL2 associated agonist of cell death)
- HHEX (hematopoietically expressed homeobox)
- ITGB5 (integrin subunit beta 5)
- URI1 (URI1 prefoldin like chaperone)
- CDX1 (caudal type homeobox 1)
- ATXN7L1 (ataxin 7 like 1)

Set: CPD003 MCF7 24H-chlorambucil-10.0
